Gene list: MGS1482 Murine skel muscle high fat diet 42d v control GSE73036
Species: Mus musculus
Database: Enrichr library SysMyo Muscle Gene Sets
Study: GSE73036
Set type: genes differentially expressed in disease samples or models against controls
Resource: http://sys-myo.rhcloud.com/

Down-regulated or lower (97):
2610021A01Rik, 5730409E04Rik, Aasdh, Abhd14a, Amotl1, Atm, C030014I23Rik, Casp8ap2, Chmp1b2, Cldn12, Cndp2, Col7a1, Crlf3, Cryz, Ctxn3, Cwc27, Ddb1, Ddx6, Dhps, Dusp23, Elmod2, Enho, Enoph1, Fasn, Fxn,
Gemin2, Glrx3, Gmps, Gpatch1, Grwd1, H2bc21, Hnrnpd, Hps4, Ints2, Lce1i, Malat1, Mpnd, Mrps10, Myo18a, Ncdn, Nipsnap2, Npr1, Pfas, Polr1f, Polr3a, Pomk, Ppig, Ppp1r11, Prdm15, Prdm2,
Prkdc, Rb1, Rdh13, Rexo4, Rgl2, Rgp1, Rmdn2, Rpia, Rpl15, Rrn3, Rtcb, Secisbp2, Selenow, Sik3, Smarcd2, Smg7, Snhg8, Snord104, Snrpa1, Acat2, Spa17, Speg, Stab2, Strbp, Supt6,
Sytl2, Tdrp, Thpo, Thra, Tmem250, Tnfaip2, Tspyl2, Ttc13, Ube2r2, Upf1, Usp37, Vcf1, Wac, Wdr3, Wnk2, Zfp1, Zfp110, Zfp141, Zfp395, Zfp423, Zfp799, Zfp874a
